Organism: Rattus norvegicus
Source: Enrichr library TG GATES 2020
Set type: genes differentially expressed in rat or human cells and tissues after a compound
Resource: https://toxico.nibiohn.go.jp/english/

Genes (96):
- Ptprf (protein tyrosine phosphatase, receptor type, F)
- Adpgk (ADP-dependent glucokinase)
- Hdac1 (histone deacetylase 1)
- Acer2 (alkaline ceramidase 2)
- Zswim6 (zinc finger, SWIM-type containing 6)
- Ccna2 (cyclin A2)
- Proser2 (proline and serine rich 2)
- Id2 (inhibitor of DNA binding 2)
- Dpy19l3 (dpy-19 like C-mannosyltransferase 3)
- Mybl1 (MYB proto-oncogene like 1)
- Gramd2b (GRAM domain containing 2B)
- Mid1ip1 (MID1 interacting protein 1)
- Il1b (interleukin 1 beta)
- Rbm20 (RNA binding motif protein 20)
- Rftn1 (raftlin lipid raft linker 1)
- Ube4a (ubiquitination factor E4A)
- Tm7sf2 (transmembrane 7 superfamily member 2)
- Lgsn (lengsin, lens protein with glutamine synthetase domain)
- Il33 (interleukin 33)
- Kiaa0232 (KIAA0232 homolog)
- Vxn (vexin)
- Egr1 (early growth response 1)
- Ip6k2 (inositol hexakisphosphate kinase 2)
- Ifitm1 (interferon induced transmembrane protein 1)
- Fgfr2 (fibroblast growth factor receptor 2)
- Pptc7 (protein phosphatase targeting COQ7)
- Tcn2 (transcobalamin 2)
- Inhbe (inhibin subunit beta E)
- St8sia1 (ST8 alpha-N-acetyl-neuraminide alpha-2,8-sialyltransferase 1)
- Mmp2 (matrix metallopeptidase 2)
- Sesn1 (sestrin 1)
- ALDR5
- Epha2 (Eph receptor A2)
- Lrg1 (leucine-rich alpha-2-glycoprotein 1)
- Cd4 (Cd4 molecule)
- S100a9 (S100 calcium binding protein A9)
- Tbc1d23 (TBC1 domain family, member 23)
- Rtn4 (reticulon 4)
- Mt2 (metallothionein 2)
- Procr (protein C receptor)
- Ube2h (ubiquitin-conjugating enzyme E2H)
- Epha3 (Eph receptor A3)
- Cd53 (Cd53 molecule)
- Wfdc21 (WAP four-disulfide core domain 21)
- Slc8a1 (solute carrier family 8 member A1)
- Tle1 (TLE family member 1, transcriptional corepressor)
- Lgals3 (galectin 3)
- Srd5a1 (steroid 5 alpha-reductase 1)
- Atg12 (autophagy related 12)
- Sdr42e1 (short chain dehydrogenase/reductase family 42E, member 1)
- ZNF35
- LOC100912151
- Slco1a4 (solute carrier organic anion transporter family, member 1a4)
- Cyp1a2 (cytochrome P450, family 1, subfamily a, polypeptide 2)
- G0s2 (G0/G1switch 2)
- Cd38 (CD38 molecule)
- Tmem47 (transmembrane protein 47)
- Sult2a6 (sulfotransferase family 2A, dehydroepiandrosterone (DHEA)-preferring, member 6)
- Csf1r (colony stimulating factor 1 receptor)
- Il6r (interleukin 6 receptor)
- Ugt2b34 (UDP glucuronosyltransferase 2 family, polypeptide B34)
- Spink1 (serine peptidase inhibitor, Kazal type 1)
- Itgav (integrin subunit alpha V)
- Lgr4 (leucine-rich repeat-containing G protein-coupled receptor 4)
- Clec4f (C-type lectin domain family 4, member F)
- Fnip2 (folliculin interacting protein 2)
- Sez6 (seizure related 6 homolog)
- Lox (lysyl oxidase)
- Prxl2b (peroxiredoxin like 2B)
- Tcp11l2 (t-complex 11 like 2)
- Phlda3 (pleckstrin homology-like domain, family A, member 3)
- ZFP750
- Cdkn1a (cyclin-dependent kinase inhibitor 1A)
- Golph3l (golgi phosphoprotein 3-like)
- Slc30a7 (solute carrier family 30 member 7)
- Adora2b (adenosine A2B receptor)
- Il6st (interleukin 6 cytokine family signal transducer)
- Fgl1 (fibrinogen-like 1)
- Dcn (decorin)
- Ddhd1 (DDHD domain containing 1)
- Nampt (nicotinamide phosphoribosyltransferase)
- Tmem144 (transmembrane protein 144)
- Ugt2b34l1 (UDP glucuronosyltransferase 2 family, polypeptide B34 like 1)
- Rgs16 (regulator of G-protein signaling 16)
- Abhd5 (abhydrolase domain containing 5, lysophosphatidic acid acyltransferase)
- Rarb (retinoic acid receptor, beta)
- Mturn (maturin, neural progenitor differentiation regulator homolog)
- Igfbp1 (insulin-like growth factor binding protein 1)
- Pls3 (plastin 3)
- G6pc2 (glucose-6-phosphatase catalytic subunit 2)
- Plau (plasminogen activator, urokinase)
- Cxcl1 (C-X-C motif chemokine ligand 1)
- Plaat1 (phospholipase A and acyltransferase 1)
- Lbp (lipopolysaccharide binding protein)
- Ect2 (epithelial cell transforming 2)
- Gramd4 (GRAM domain containing 4)

Gene list: 28d NPX
